Anastrozole_Hs 766T
Homo sapiens, Harmonizome dataset Tahoe Therapeutics Tahoe 100M Perturbation Atlas

Anastrozole perturbation in Hs 766T cell line (Tahoe Therapeutics)

Set type: drug perturbation
Association: gene-drug perturbation associations by differential expression of gene following drug perturbation
Measurement: gene expression by RNA-seq

Increased expression (100):
MYH9, LMO7, PLEC, MSN, HSP90AB1, RPS12, MT2A, RPS2, RPS3, CD44, PPP1R15A, PRSS23, EIF1, PDLIM5, LOC112694756, RPS8, SRRM2, RPS6, KTN1, TPM3, KCNK1, LAMC2, HSP90AA1, HIVEP2, PALM2AKAP2,
HSPA8, B2M, CLU, IFIT2, RAI14, KCNMA1, NFATC2, SQSTM1, TMSB4X, RPL37, MT1E, RPS19, CPNE1, ANXA1, SET, MYOF, ITPRID2, YWHAZ, PRELID3B, MBNL1, EGFR, ENO1, CUL4B, PABPC1, ANKRD11,
FAM107B, DSPP, ASPH, RPL3, HSP90B1, EEF1A1, FLNA, BHLHE40, EEF2, DST, GBE1, HUWE1, ANGPTL4, HERC4, SEPTIN9, LAMC1, ALDH3A1, PSD3, GOLGB1, NFE2L1, PKM, SLC35F3, DNAJA1, SLK, CDCP1,
ITGA2, RPL23, SIK3, TJP1, SEMA3C, SMAD3, BNIP3L, RPL37A, EXT1, RAB2A, EIF4G2, SLC38A2, NUMA1, RPL35, RPL17-C18orf32, SPTBN1, EFNB2, RALGAPB, ATM, MYL6, PDXDC1, FNDC3B, TMF1, HSPD1, BRD2

Decreased expression (100):
TIMP3, PTMA, NDRG1, IL1RAPL1, GAPDH, ZMYND8, IGF2, RPS24, PODXL, SCD, TPT1, S100A10, GPRC5A, ABI3BP, POTEF, ANXA2, HLA-B, BLCAP, SLC25A37, GNAS, EMP1, SPINK5, RPS21, RPL36A, RBM39,
MEF2A, DLG1, HSPA5, SERPINE1, KIAA1217, SEC31A, RPS25, CEMIP, NT5C2, CAVIN1, LDLR, STAU1, CBFA2T2, TMEM165, BCL2L1, RALY, CAV1, HM13, TRPC4AP, VDAC1, WSB1, MT1X, MDM2, ANLN, EPB41L1,
KDM3A, CD99, SEMA4B, RIN2, PLTP, LRRFIP1, PTP4A2, TRA2A, RPL27A, EGR1, HELZ2, ITCH, LOXL2, ATP5F1B, NFAT5, NCOA3, HSPG2, CNTNAP3, BRWD3, IFIH1, SP100, IRF2BP2, NPEPPS, MDK, TNFRSF10D,
HLA-E, MARCHF6, DDX17, RPL35A, ARFGEF2, POLR2A, CLIC4, RHEB, CYRIB, ID1, DENND4C, DPYD, ITGA6, DENND4A, PHLDB2, WARS1, RPLP1, C4BPB, NAMPT, LITAF, LAMA5, IFI16, CD55, RPLP2, HP1BP3
